Gene set: Expressed Cardiomyocytes Dnmt3A Dnmt3B GSE77514 1
Species: Mus musculus
Database: Enrichr library RNAseq Automatic GEO Signatures Mouse
Study: GSE77514
Set type: genes differentially expressed between conditions of a GEO RNA-seq study

Up-regulated or higher (249):
Tnnc1, Npr1, Ntn4, Rragd, Ndufb8, Dcaf6, Slc8a2, Chrm2, Tnni1, Col4a4, Ppargc1b, Ctnna3, Cap2, Lgr4, Tatdn2, Scn5a, Lnx1, Eno3, Ddc, St14, Klhl31, Txlnb, Myo18b, Kcnq1, Ablim3,
Slc25a23, Cox6a1, Uqcrfs1, Myl3, Atp5mf, Sdc4, Synpo2l, Myom2, Arhgef7, Cxcl1, Srl, Cacna1c, Neurl3, Clu, Rbm20, Cacnb2, Rbm38, Magi3, Nppa, Fam78a, Sh3bgr, Popdc1, Pgam2, Rnf207, Ppargc1a,
Adss1, Myocd, Rspo3, Itga9, Tmod1, Ndufb6, Trim63, Fam81a, Fsd2, Asb2, Fam174b, Ckmt2, Myzap, Art3, Gja3, Pik3c2b, Nipsnap2, Ttn, Styxl2, Rcan1, Lmo7, Cpt1b, Cx3cl1, Tmem38a, Hrc,
Lmod3, Dnajb5, Clip4, Cox5b, Casz1, Nfatc2, Acp1, Popdc2, Ehd4, Robo1, Afap1l1, Nrap, Inpp5j, Cidea, Galnt16, Prkaa2, Parvb, Cox7a1, Sorbs2, Kcng2, Nmrk2, Pirt, Myl4, Myh6, Cav3,
Scx, Gm29216, Nexn, Crat, Ankrd1, Mlip, Tnni3k, Rasl10b, Dsp, Prox1, Slf2, Lamc2, Rab3ip, Synm, Dok7, Ranbp6, Mybpc3, Itgb1bp2, mt-Nd4l, Lmod2, RP23-220F20.2, Pdgfb, Actc1, Fhod3, Pak6,
Btg2, Unc45b, Mdh1, Adgrg1, Mypn, Alpk3, Saa3, Pln, Smyd1, Dsg2, Cyc1, Trdn, Esrrg, Acadl, Myadml2, Dhrs11, Cox8a, Stk38l, S1pr1, Parm1, Hjv, Sprr1a, Smpx, Clic5, Cdc34,
Slc8a1, Mmp15, Aco2, Dcaf1, Myl2, Xirp1, Trim55, Lrrc10, Cox17, BC030336, Pip5k1b, Nkx2-5, Gm20481, Col4a3, 1110002E22Rik, Fuca2, Cish, Pgm5, Chchd10, Frem2, Dsc2, Ndufa1, Spsb4, Thbs4, Ank3,
Ppp1r14c, Tecrl, Nppb, Kcnj11, Htr1b, Sorl1, Ryr2, Nebl, Gm7809, Myoz2, P4htm, Gm8458, Adprhl1, Trp53inp2, Pygm, Eef1a2, Atp2a2, Tnnt2, Trim72, Mylk3, Myom1, Clasp1, Ddo, Prob1, Hopx,
Nt5e, Cox5a, Nlrp10, Gpc1, Timm29, Cited4, Snap91, Enah, Sntb1, Tmem130, Coq8a, Grk3, Krt18, Actn2, Akap6, Fabp3, Aqp4, Gpr146, Strip2, Casq2, Lpl, mt-Co1, Obscn, Rpl14-ps1, Csrp3,
Fbxo40, Apobec2, Vgf, Tnni3, Mitf, Trim54, Pakap, Kcnj2, Retreg1, Rbm24, Crip2, Epn3, Bex4, Tesc, Colq, Acvr1b, 3425401B19Rik, Prkar1a, Svil, Myl9, Tnfrsf9, Acacb, Adora1, Crhr2

Down-regulated or lower (250):
Aacs Abcc3 Abi2 Acly Adamts5 Adk Adora2b Afap1 Ago1 Aim2 Aldh1a1 Alpk1 Amer1 Ank1 Ano10 Ano5 Apc2 App Appl2 Arap1 Arf2 Arhgap32 Arhgef9 Arl5b Atf5
Atmin Atp7a AU040320 B3galt2 B3gnt7 B4galt6 Bloc1s2-ps Btbd7 Camk4 Casc3 Cav1 Cc2d1b Ccdc3 Ccdc88a Ccnd2 Cd151 Cd200 Cd34 Cdc42ep2 Cdca7l Cdk14 Cep290 Chid1 Chn2 Chst12
Ciz1 Clasp2 Cln5 Cmklr1 Col14a1 Col16a1 Colec12 Cplane1 Cpne1 Cpt1a Cr1l Crlf2 Ctdspl Ctso Cyp4v3 Dcn Ddr2 Dennd4a Dglucy Dnajc10 Dnmt3b Dock1 Dock5 Dop1b Dusp5
Echdc1 Edrf1 Ehd2 Emp1 Epb41l4a Erlin2 Esyt1 Esyt2 Fam120a Fam199x Fbn1 Fgf2 Fmod Fndc1 Fndc3a Frmd4b Galnt2 Galnt4 Garre1 Gas7 Ggcx Gm10709 Gm6756 Gm7901 Gm8752
Gm9252 Gpc4 Gpcpd1 Gpd1l Gpr39 Gpt2 Grk2 Gucy1a1 Gxylt1 Heph Herpud2 Idh1 Ifi27l2b Il1rap Ilrun Inpp5b Ipo7 Itpr2 Itpripl2 Itsn1 Kat6b Kcnab1 Kcne4 Kcnj5 Kdm4a
Klf2 Klf4 Lratd1 Lrch3 Lrrc27 Lrrc58 Ly6e Lyst Mapk4 Mapk9 Mbd1 Mbnl3 Mdfic Mgll Mllt1 Mmp3 Mmrn1 Mrtfb Ms4a4d Mthfd2 Myo1d Myo6 Myof Ndel1 Nfix
Nhsl3 Nkd2 Nnmt Npdc1 Nqo1 Nr1h4 Nrk Oaz2 Olr1 Papss2 Parn Pcdh18 Pi4ka Pid1 Pip4k2a Pknox2 Plac9 Plscr3 Pmepa1 Poglut3 Postn Prex2 Prkacb Prkcb Prnp
Psd3 Ptprb Pwwp2b Rab3il1 Rbms2 Rbms3 Rhbdd1 Rnase4 Rnf24 Robo2 RP24-78F23.1 Rps3a2 Runx1t1 Sanbr Scarb2 Scel Scn2a Sema3e Sema4a Septin11 Serinc3 Sesn3 Sfxn3 Sh3bgrl2 Sh3d19
Sh3tc2 Shisa5 Slc1a4 Slc2a3 Slc39a9 Slc46a1 Slc6a9 Slc7a1 Slc9a6 Smap1 Sox6 Spg11 Add1 Srgap1 Stard5 Stk10 Syn3 Tcf12 Tcf21 Tdg Tenm4 Tgif2-ps2 Thy1 Timp3 Tinagl1
Tlcd4 Tmem64 Tmem65 Tnxb Lcp1 Trim12c Ttl Ube2l3 Upk3b Uprt Usf3 Usp22 Usp53 Vegfc Vegfd Vsig8 Vwa5a Wnk1 Xkr4 Xtbd1 Yif1b Zcchc14 Zcchc24 Zfp125 Zfp236
